Organism: Homo sapiens
Source: Harmonizome dataset Tahoe Therapeutics Tahoe 100M Perturbation Atlas
Set type: drug perturbation
Association: gene-drug perturbation associations by differential expression of gene following drug perturbation
Measurement: gene expression by RNA-seq

Increased expression (100):
AKAP12 HSP90AB1 EEF2 ERRFI1 GRAMD1B TPM3 KTN1 PCBP2 YBX3 ITGB1 MYH9 SRRM2 BRD2 TLN1 BNIP3L SFPQ ITPR2 HIVEP2 MKI67 SET EEF1A1 DOCK5 RPL3 MCL1 ANKRD36
MACF1 HERC4 FTH1 HNRNPA1 KDM2A DCAF8 HDGF DNAJC5 ZNF638 HNRNPU SLC2A3 CCDC200 EIF4B POLR2B MSN WDR43 SNRNP200 RPS3 NIPBL ELL2 EIF2AK2 ANO6 SYNE2 ACTR3 ANKRD36B
CSNK1A1 RPS7 TPI1 PSMA5 KPNA4 SRRM1 UBR4 DDX39B PNN RERE ACTN1 ERC1 SAMD4A HNRNPC RRM2 RPS2 FLNA MARCHF4 CSDE1 NCAPD2 USP9X NCAPG2 PRPF8 CEP250 SFTPA2
PTMS TOP2B COPA UAP1 SF3B1 ANP32E ATP11A TRIP12 THRAP3 RNASE1 MSH6 R3HDM2 UBAP2L THSD4 PLEC NBR1 LUC7L3 LRP6 HSPA8 RPS18 ATXN2 HNRNPUL2 PRKCE NFE2L1 TCIM

Decreased expression (100):
- GAPDH (glyceraldehyde-3-phosphate dehydrogenase)
- HSPA5 (heat shock protein family A (Hsp70) member 5)
- TPT1 (tumor protein, translationally-controlled 1)
- TMSB10 (thymosin beta 10)
- PTMA (prothymosin alpha)
- PABPC1 (poly(A) binding protein cytoplasmic 1)
- RPLP0 (ribosomal protein lateral stalk subunit P0)
- RPS21 (ribosomal protein S21)
- GNAS (GNAS complex locus)
- RPLP1 (ribosomal protein lateral stalk subunit P1)
- VIM (vimentin)
- RPS8 (ribosomal protein S8)
- ACTG1 (actin gamma 1)
- RPS15 (ribosomal protein S15)
- KPNB1 (karyopherin subunit beta 1)
- RPS29 (ribosomal protein S29)
- RPL12 (ribosomal protein L12)
- RPL35A (ribosomal protein L35a)
- CAPZA1 (capping actin protein of muscle Z-line subunit alpha 1)
- RPL34 (ribosomal protein L34)
- MYL12B (myosin light chain 12B)
- RPL23 (ribosomal protein L23)
- RPS24 (ribosomal protein S24)
- RPL19 (ribosomal protein L19)
- RPL32 (ribosomal protein L32)
- RPL8 (ribosomal protein L8)
- S100A10 (S100 calcium binding protein A10)
- TFPI2 (tissue factor pathway inhibitor 2)
- CCND2 (cyclin D2)
- RPS6 (ribosomal protein S6)
- PDE4D (phosphodiesterase 4D)
- LRPPRC (leucine rich pentatricopeptide repeat containing)
- NCOA7 (nuclear receptor coactivator 7)
- RPL38 (ribosomal protein L38)
- GPHN (gephyrin)
- HMGA1 (high mobility group AT-hook 1)
- TUBA1B (tubulin alpha 1b)
- ERO1A (endoplasmic reticulum oxidoreductase 1 alpha)
- TUBB (tubulin beta class I)
- TMEM263 (transmembrane protein 263)
- YWHAB (tyrosine 3-monooxygenase/tryptophan 5-monooxygenase activation protein beta)
- RPS19 (ribosomal protein S19)
- UBE2H (ubiquitin conjugating enzyme E2 H)
- RPL5 (ribosomal protein L5)
- RPS25 (ribosomal protein S25)
- RPS10 (ribosomal protein S10)
- DEK (DEK proto-oncogene)
- PCNP (PEST proteolytic signal containing nuclear protein)
- ZFR (zinc finger RNA binding protein)
- SCD (stearoyl-CoA desaturase)
- VDAC1 (voltage dependent anion channel 1)
- MAP1LC3B (microtubule associated protein 1 light chain 3 beta)
- NUFIP2 (nuclear FMR1 interacting protein 2)
- RPL6 (ribosomal protein L6)
- FUS (FUS DNA/RNA binding protein)
- RPS20 (ribosomal protein S20)
- GLO1 (glyoxalase I)
- RPLP2 (ribosomal protein lateral stalk subunit P2)
- TM4SF1 (transmembrane 4 L six family member 1)
- RPL36 (ribosomal protein L36)
- NF1 (neurofibromin 1)
- RAB1A (RAB1A, member RAS oncogene family)
- FTL (ferritin light chain)
- TAS2R14 (taste 2 receptor member 14)
- ZNFX1 (zinc finger NFX1-type containing 1)
- CD2AP (CD2 associated protein)
- LDHB (lactate dehydrogenase B)
- GARS1 (glycyl-tRNA synthetase 1)
- NPEPPS (aminopeptidase puromycin sensitive)
- HNRNPK (heterogeneous nuclear ribonucleoprotein K)
- H1-0 (H1.0 linker histone)
- PPP1CC (protein phosphatase 1 catalytic subunit gamma)
- TMEM123 (transmembrane protein 123)
- RPS23 (ribosomal protein S23)
- RPS16 (ribosomal protein S16)
- OLA1 (Obg like ATPase 1)
- SLC38A2 (solute carrier family 38 member 2)
- FOXN2 (forkhead box N2)
- ACTR2 (actin related protein 2)
- RPL37 (ribosomal protein L37)
- RPL36A (ribosomal protein L36a)
- ARID4B (AT-rich interaction domain 4B)
- MARCHF6 (membrane associated ring-CH-type finger 6)
- PFN1 (profilin 1)
- KLF6 (KLF transcription factor 6)
- EIF4A1 (eukaryotic translation initiation factor 4A1)
- RPL31 (ribosomal protein L31)
- RAD21 (RAD21 cohesin complex component)
- CHCHD2 (coiled-coil-helix-coiled-coil-helix domain containing 2)
- TMEM131 (transmembrane protein 131)
- AHNAK (AHNAK nucleoprotein)
- WASF2 (WASP family member 2)
- RPS5 (ribosomal protein S5)
- S100A6 (S100 calcium binding protein A6)
- ARID2 (AT-rich interaction domain 2)
- FNDC3B (fibronectin type III domain containing 3B)
- HDLBP (high density lipoprotein binding protein)
- SRPK1 (SRSF protein kinase 1)
- RPS11 (ribosomal protein S11)
- CBX3 (chromobox 3)

Gene set: Osimertinib (mesylate)_NCI-H23
Osimertinib (mesylate) perturbation in NCI-H23 cell line (Tahoe Therapeutics)
